# BA-13-CC32_1uM

Organism: Homo sapiens
Source: Harmonizome dataset NIBR DRUG-seq U2OS MoA Box Gene Expression Profiles
Set type: drug perturbation
Association: gene-drug perturbation associations by differential expression of gene following drug perturbation
Measurement: gene expression by RNA-seq

Dose=1uM, [(3R)-1-[2-oxo-2-(pyrimidin-4-ylamino)ethyl]-1-azoniabicyclo[2.2.2]octan-3-yl] 2-hydroxy-2,2-dithiophen-2-ylacetate, Muscarinic M3 Antagonists;Muscarinic M1 Antagonists;Muscarinic M2 Antagonists targeting CHRM3 (Novartis, 86611385)

Increased expression (22):
- RPL37 (ribosomal protein L37)
- C19orf33 (chromosome 19 open reading frame 33)
- RPLP2 (ribosomal protein lateral stalk subunit P2)
- TMSB10 (thymosin beta 10)
- RPL38 (ribosomal protein L38)
- RPS29 (ribosomal protein S29)
- MYL2 (myosin light chain 2)
- MRPL52 (mitochondrial ribosomal protein L52)
- ATP5F1E (ATP synthase F1 subunit epsilon)
- ROMO1 (reactive oxygen species modulator 1)
- RPL35 (ribosomal protein L35)
- RPS21 (ribosomal protein S21)
- RPL31 (ribosomal protein L31)
- RPL36 (ribosomal protein L36)
- NDUFA9 (NADH:ubiquinone oxidoreductase subunit A9)
- COX6B1 (cytochrome c oxidase subunit 6B1)
- RPS27 (ribosomal protein S27)
- COX5B (cytochrome c oxidase subunit 5B)
- MT1E (metallothionein 1E)
- TMA7 (translation machinery associated 7 homolog)
- ELOB (elongin B)
- UQCR10 (ubiquinol-cytochrome c reductase, complex III subunit X)

Decreased expression (2):
- LRRC37B (leucine rich repeat containing 37B)
- ALDH9A1 (aldehyde dehydrogenase 9 family member A1)

Link: https://pubchem.ncbi.nlm.nih.gov/compound/86611385
